Organism: Homo sapiens
Source: Enrichr library LINCS L1000 Chem Pert
Set type: genes differentially expressed after treatment with a drug or compound
Resource: https://clue.io/

Up-regulated or higher (51):
- ZZEF1 (zinc finger ZZ-type and EF-hand domain containing 1)
- RFNG (RFNG O-fucosylpeptide 3-beta-N-acetylglucosaminyltransferase)
- NOLC1 (nucleolar and coiled-body phosphoprotein 1)
- FNDC4 (fibronectin type III domain containing 4)
- CAPN9 (calpain 9)
- ZNF787 (zinc finger protein 787)
- ZSCAN16 (zinc finger and SCAN domain containing 16)
- B9D2 (B9 domain containing 2)
- HNRNPA3 (heterogeneous nuclear ribonucleoprotein A3)
- ACAA2 (acetyl-CoA acyltransferase 2)
- PLK1 (polo like kinase 1)
- ABCA6 (ATP binding cassette subfamily A member 6)
- ZNF783 (zinc finger protein 783)
- IGFBP1 (insulin like growth factor binding protein 1)
- GARRE1 (granule associated Rac and RHOG effector 1)
- XK (X-linked Kx blood group antigen, Kell and VPS13A binding protein)
- WNT7A (Wnt family member 7A)
- CETN3 (centrin 3)
- CTDP1 (CTD phosphatase 1)
- GLP2R (glucagon like peptide 2 receptor)
- RPA1 (replication protein A1)
- COPS7B (COP9 signalosome subunit 7B)
- ZNF79 (zinc finger protein 79)
- GUCY1B1 (guanylate cyclase 1 soluble subunit beta 1)
- PKLR (pyruvate kinase L/R)
- JUN (Jun proto-oncogene, AP-1 transcription factor subunit)
- NEU2 (neuraminidase 2)
- ZYX (zyxin)
- ZNHIT3 (zinc finger HIT-type containing 3)
- ALDH4A1 (aldehyde dehydrogenase 4 family member A1)
- AURKA (aurora kinase A)
- COCH (cochlin)
- ABCA5 (ATP binding cassette subfamily A member 5)
- ATAD2 (ATPase family AAA domain containing 2)
- ZNHIT2 (zinc finger HIT-type containing 2)
- ZSCAN12 (zinc finger and SCAN domain containing 12)
- BCL2 (BCL2 apoptosis regulator)
- NRXN2 (neurexin 2)
- APRT (adenine phosphoribosyltransferase)
- ZNHIT6 (zinc finger HIT-type containing 6)
- REEP4 (receptor accessory protein 4)
- OGFRL1 (opioid growth factor receptor like 1)
- RREB1 (ras responsive element binding protein 1)
- COPS8 (COP9 signalosome subunit 8)
- RNH1 (ribonuclease/angiogenin inhibitor 1)
- MAPK1IP1L (mitogen-activated protein kinase 1 interacting protein 1 like)
- BCKDHB (branched chain keto acid dehydrogenase E1 subunit beta)
- FRMPD1 (FERM and PDZ domain containing 1)
- WSB2 (WD repeat and SOCS box containing 2)
- PRDM5 (PR/SET domain 5)
- NPEPL1 (aminopeptidase like 1)

Down-regulated or lower (22):
- ANO2 (anoctamin 2)
- ATG3 (autophagy related 3)
- ATP6V1C1 (ATPase H+ transporting V1 subunit C1)
- CDK6 (cyclin dependent kinase 6)
- CEP164 (centrosomal protein 164)
- DDX17 (DEAD-box helicase 17)
- DTNB (dystrobrevin beta)
- FAM135A (family with sequence similarity 135 member A)
- FRZB (frizzled related protein)
- GNG13 (G protein subunit gamma 13)
- GOLGA2 (golgin A2)
- GPR135 (G protein-coupled receptor 135)
- HDGFL3 (HDGF like 3)
- HHEX (hematopoietically expressed homeobox)
- HMBS (hydroxymethylbilane synthase)
- KDM4A (lysine demethylase 4A)
- NUP42 (nucleoporin 42)
- OPA1 (OPA1 mitochondrial dynamin like GTPase)
- PPP1R17 (protein phosphatase 1 regulatory subunit 17)
- PRDX6 (peroxiredoxin 6)
- TAFAZZIN (tafazzin, phospholipid-lysophospholipid transacylase)
- TIMCC (TIM double twin CX3C motif chaperone)

Gene list: CPC007 A549 6H-BRD-K53566850-10.0
